Organism: Homo sapiens
Source: Enrichr library L1000 Kinase and GPCR Perturbations
Set type: genes differentially expressed after knockdown, knockout, mutation or overexpression of the named gene
Resource: https://clue.io/

Up-regulated or higher (300):
ABHD10, ABRAXAS2, ADAM18, ADGRB3, ADM2, ADRA1B, AGAP2, AKT2, ALLC, ANGPT4, ANKS1B, AP3M2, APOL2, ARMC9, ARPIN, ATP5F1B, AVPR1A, AVPR1B, B3GALT5, BAG5, BCL2L10, BCO1, BEGAIN, BMP5, BRD4,
BTG4, CACNA1B, CACNA1F, CACNA1I, CACNA2D1, CALY, CBX8, CCDC186, CCDC85B, CCIN, CCNP, CCT4, CD177, CD37, CD5L, CD84, CDC40, CDH6, CDK20, CDK5R1, CDT1, CEP72, CEP83, CETN2, CHRNA2,
CLDN11, CLEC16A, CLXN, CMKLR2, CRMP1, CRYGD, CSH2, CST6, CYP2R1, DDX25, DDX4, DET1, DGKE, DLAT, DNAI2, DNAJC28, DNPH1, DOC2B, DOCK5, DRD2, DSCR4, DTNA, E2F3, ECT2, EDRF1,
EFNA2, ELL, ENOPH1, EPHA1, EPM2A, EPO, ERH, EXD3, EXOG, EXTL1, FABP2, FAM107A, FAM13C, FAM204A, FAM76A, FBXO22, FKBP6, FUT5, GCG, GDI2, GFM1, GHSR, GIPR, GJB1, GJB3,
GK, GK2, GK3, GLE1, GNG7, GOLGA5, GOLGA8G, GPR135, GPR143, GPR45, GRIN1, GSG1, HCG9, HES2, HGC6.3, HLA-DRB6, HMGN5, HOXA3, HOXB3, HPS1, HRH1, HS6ST1, HSD17B3, HSP90AB1, HTR7,
HYDIN, ICAM5, IGHMBP2, IKBKG, IL25, INCENP, INPP5D, INSL5, INSL6, KCNG1, KCNJ14, KCNJ3, KDM3A, KIAA0087, KLF17P1, KLHL11, KRT37, LBP, LCN1, LDHAL6B, LGI1, LMTK2, LOC100129648, LOC100130354, LOC100506571,
LOC284244, LOC441204, LOXL3, LUZP2, LYZL6, MAML3, MAP1S, MAPK11, MAX, MBP, MC2R, MCF2, MCL1, MCM2, MCUR1, MECR, MINDY2, MIR622, MKRN1, MOGAT2, MORN1, MTNAP1, MYBL2, MYL12B, MYO1B,
NACC2, NCOA3, NDOR1, NDST1, NDUFAF7, NEU2, NEUROG3, NOP14, NPC1, NR5A1, OGFR, OMP, OR1F2P, OSBPL7, OTUD4, PACS1, PDCD1, PDCD6, PDIA2, PDPR, PDZD2, PGS1, PHF24, PIK3CG, PIN1P1,
PIP5K1A, PITPNM3, PKD2L2, PLEKHH3, PLOD2, PLP1, POLRMT, PPCDC, PPIP5K1, PPP2R2D, PRKACG, PRO2012, PRPS1L1, PRR34, PRSS22, PSTPIP1, R3HCC1L, RAB35, RAB40AL, RBMS2, RBMXL2, RCC1, REM1, RFX1, RGS5,
RNF17, RNF44, RPL18, RPL23AP7, RPS6KB1, RTEL1, S1PR4, S1PR5, SCN9A, SEC14L3, SELL, SEMA6A, SERPINB3, SERPINB4, SIRT5, SLC10A3, SLC28A2, SLC35E1, SLC35F5, SLC38A6, SMCP, SNX10, SOX2, SPPL2B, SPR,
STAG2, STAT1, STAU1, STX6, TACR1, TESPA1, THAP3, THAP9, THNSL1, THRAP3, TLX3, TMED10, TMEM123, TMEM231, TNFRSF10D, TNFSF14, TNIP2, TOPBP1, TOR1B, TRMT2A, TRMT61A, TRPM6, TSGA10, TSKS, TTLL12,
TTLL5, TUBAL3, TUBGCP2, TUT1, UBQLN3, UGT2A3, USP27X, VPS53, WDR25, WDR46, WDR47, WRAP73, XBP1, XRCC6, ZBTB1, ZBTB5, ZMYND10, ZNF205, ZNF280B, ZNF442, ZNF780B, ZNF79, ZNF84, ZPBP, ZXDB

Down-regulated or lower (300):
ABCA11P, ADAM20, ADAMTSL4, ADRB2, ALG8, AMT, ANKRD28, ANXA2P3, AOC3, AP2S1, AQP6, ARHGEF10L, ARMH3, ASB1, ATP6V0D1, ATP9B, B4GALT6, BAAT, BARX2, BCL9, BMPR1B, BRMS1, C17orf75, C6orf47, CABP5,
CARM1, CBX5, CCL16, CCND1, CD44, CD80, CDC20, CDC23, CDC25A, CDC25B, CDKL2, CDKN2A, CENPO, CHAD, CHST3, CLASP1, CLCN4, CNGB3, COX10, CRY2, CSNK2B, CSPG5, CST1, CTF1, CYP20A1,
CYP4A22, CYP7B1, DAB1, DBF4B, DCAF16, DCP1A, DDAH1, DDX51, DEFA6, DELE1, DENND5B, DIAPH3, DIS3, DISC1, DMD, DNAJB12, DNASE2, DNM1, DPF3, DSTNP2, DYRK1A, EDAR, EEF1A1, EEF1AKMT3, EEF1G,
EFS, EGF, EIF5A2, ELAC1, EMC1, EMC3, ENTREP3, EP300, ERBB2, ESD, ESR1, EVPL, EZH1, FAM131B, FBXO9, FCF1, FMO4, FSCN3, FSTL1, FSTL4, FZD2, GCGR, GCHFR, GCLM, GIGYF2,
GLA, GLB1, GLI1, GMEB1, GNG13, GPATCH3, GREB1L, GSTA4, GYS2, HAO2, HAUS5, HDAC3, HELLS, HIVEP3, HMGB1, HS3ST3B1, HTR3B, IKZF3, INTS14, INTS6, ITPKC, KAT5, KHSRP, KIN, KRT13,
KRT38, KRT85, LGR5, LMF1, LOC100129250, LOC100287590, LOC100507164, LOC145678, LOC157627, LOXL2, LPA, LRFN3, LRP10, LRRC37BP1, MAN2B2, MAP3K12, MAP3K20, MAP4K2, ME3, MED13, MED20, MRPS10, MRPS18A, MRPS18C, MTHFSD,
MYEF2, MYO7A, NAA16, NAA80, NAGLU, NCOA2, NDUFA7, NDUFA9, NDUFAF4, NDUFB2, NETO2, NEUROG2, NFATC2IP, NHLH1, NIN, NLGN4Y, NPAT, NR1I3, NUP133, NUP54, OCA2, ODAD2, OLFML3, OPLAH, OS9,
OTUD3, OTUD7B, PAFAH2, PBX2, PCIF1, PDPK1, PIN1, PIN4, PMF1, POLR3K, POU3F1, PPP2CA, PPP4R3B, PPP5C, PRDM13, PROSER1, PSMB6, PTCH2, PTDSS2, PTPN9, R3HDM1, RAB26, RAC1, RARRES1, RASIP1,
RBM39, RGS6, RNASEH2B, RNF111, RNF216, RPL12, RPL13A, RPL19, RPL21, RPL22, RPL23A, RPL30, RPL32, RPL41, RPL7, RPL7A, RPL9, RPLP0, RPLP1, RPS13, RPS15A, RPS18, RPS20, RPS24, RPS27,
RPS4X, RPS6, RPSA, RRAGB, SAP18, SAP30L-AS1, SART1, SCIN, SCN2B, SCN7A, SCUBE2, SDF2, SETD2, SFSWAP, SHBG, SHROOM2, SIRAL2, SLC2A6, SLC30A4, SLC4A2, SLFN12, SMARCC2, SMARCD1, SMIM7, SMO,
SMUG1, SNX27, SPC25, SSTR1, SSTR2, SUPT20H, TADA3, TASOR, TBC1D1, TBL1Y, TBX6, TDRD3, TEX41, THOP1, THTPA, TLR5, TM4SF20, TMCO6, TMED7, TMEM39A, TMEM80, TRAPPC3, TROAP, TRPM8, TRPV2,
TSC2, TSG101, TSPY1, TTC21B, TTPA, TTTY14, TXNRD2, UBC, USH1C, UXT, VPS9D1, VSX1, WFS1, WNT5A, WWP2, YIPF1, YIPF4, ZGPAT, ZNF143, ZNF234, ZNF274, ZNF335, ZNF813, ZSCAN12, ZXDC

Gene set: ADORA2A knockdown 96h HA1E
